Organism: Homo sapiens
Source: Harmonizome dataset NIBR DRUG-seq U2OS MoA Box Gene Expression Profiles
Set type: drug perturbation
Association: gene-drug perturbation associations by differential expression of gene following drug perturbation
Measurement: gene expression by RNA-seq

Increased expression (1):
TMEM258

Gene set: AB-39-ED84_0.01uM
Dose=0.01uM, (+)-Ketoconazole, Antifungal;CYP inhibitor targeting CYP2D6, CYP3A5, CYP24A1, CYP21A2 (Novartis, 456201)
Link: https://pubchem.ncbi.nlm.nih.gov/compound/456201
